# H3C4

Organism: Homo sapiens
Source: CM4AI KOLF21J CRISPRi Gene Perturbation Atlas, Harmonizome

Up-regulated genes (223):
ELMOD2 GTF3C4 ZMYND15 FAM117B BMP10 SPRR2A GOLGA8N PI15 NYAP2 ART4 MORN5 HESX1 SRRT TPTE SMPD3 KHK FNDC8 FOXR1 GARIN1A BFSP2 ALPG CCDC187 TBC1D2B PRAP1 NACA2
KIF12 CFD CFAP126 CST11 SLIT3 CHTF8 WNT9B POF1B DOLPP1 MATN4 ENY2 HPR PP2D1 SLC41A1 CHD5 CISH FAM9B CPLX4 SHMT2 NPM2 DSPP EPO CABCOCO1 LRRN4 PEAR1
EFCC1 TLR4 EXOC4 ZNF772 KRT81 AGPAT1 SAMD7 BCL2A1 LANCL3 SERTAD3 CCR9 SCAF8 ZNF8 SSTR1 TAS2R13 ARL5C OPHN1 KIAA2012 NMUR1 ERVV-1 GOLGA6A TMEM221 ARGFX KLHL1 CFAP107
LHCGR RNF185 PDE6C LMX1A TXNDC8 PGR NDP OTOF TLR6 ITIH2 ASIC1 DEFB134 PLVAP GAPDHS WFIKKN2 SPATA31H1 THRSP AHSG KRT80 PARVG KCNJ5 IDI2 WDR64 DNAAF1 FAM13A
DUOX2 RAMAC OR51L1 KLHL41 MESP1 MYO16 IL2RB LYVE1 CFAP57 CRYGA CDH10 LKAAEAR1 CITED1 SEPTIN14 VMAC GFM2 BTG4 PAQR8 OR8D4 UBE2U ROPN1 NMUR2 ROBO4 SERPINA5 MLC1
GUCY2F CXCL14 KCNJ4 FOXD1 LYPD3 PATE1 APLP1 SYCP1 TDRD6 PCED1B TBX3 APOH FITM1 LRR1 GFRAL TCF21 SPMIP3 ADAM2 MTR TMPRSS13 CCDC17 FBP1 TEX19 TMEM176A BLNK
B3GALT2 ST6GALNAC1 SLC29A2 SIRPB2 CLDN9 DHH MYBPHL RTKN SLC37A2 SLC28A2 KMO TAS2R46 KCNN4 COX6A2 MYO1G NUTM2D UTS2R HOXD3 DBX2 MYCBP2 DLGAP5 ABCC5 ALOXE3 H3C3 TRIM42
VSIG10L2 CDH20 ADAD2 EIF3CL PRH2 NTN5 MCHR2 GGT6 SFTPB MROH5 WEE2 TIPE2 CD68 ZNF396 CALHM3 PRR35 C1QTNF9 CTAGE4 MAL TPRX1 PHF24 IFIH1 OOSP3 SPAG8 GFI1
SYCP2 EGR2 SHISA3 SLC38A1 KCNA6 BDKRB2 FABP12 UGT1A8 NXPE2 TUBB1 FAM131C SPDYE6 ERVFRD-1 CALHM1 OR52E5 H1-6 ASB12 GPR4 SP100 ALDOC SV2C ADGRE3 ZACN
